Set: K562 MERCAPTOPURINE 10NM 24H
Species: Homo sapiens
Database: Enrichr library Sciplex Drug Perturbation Signatures 2025
Set type: genes differentially expressed after treatment with a drug or compound
Resource: https://jaspar.elixir.no/

Up-regulated or higher (498):
FAM120A, IP6K1, GNB1, DYRK1A, LRPPRC, DTL, TAOK3, ARHGAP11B, IGF2R, PUM1, TNFAIP8, RPS6KC1, ZDHHC14, SAMD4A, XRN1, FOXK2, MCCC1, ZC3HC1, GLYR1, EPB41L2, STIL, PRKAR1B, EXOC6, HIP1, FGF13,
UFSP2, PPP1R12B, GABRG3, ARID1B, MARK4, UQCC1, TOPBP1, ZMIZ1, OSBPL8, GSTCD, OXNAD1, CAMKMT, CCDC12, RAB3GAP1, COPS2, CDK12, ELF2, TBC1D23, NPEPPS, ATP11B, CNOT4, GPBP1L1, RERE, PCDHB16, PICALM,
GOLPH3, LIMD1, ROCK2, XRRA1, GTF2IRD1, PHKB, TULP4, KNL1, RAI1, PEAK1, PDPK1, NKTR, SRBD1, SRPK1, CYP20A1, ETF1, PI4KA, HIVEP1, GFPT1, ADAMTS3, LYPLA1, STRBP, EPB41, BMP2K, MAPK1,
FBXO17, RAI14, SEC31A, ATP6V1E1, SIPA1L3, USP24, SF3B3, ZNF652, RNPS1, GATAD2B, E2F3, FAF1, CPED1, SQSTM1, FBXO22, PSMD14, MLLT6, FAM13B, BCR, FOXK1, ABHD18, ZCCHC7, PTPRJ, TXNRD1, AK3,
EZH2, EIF3B, QTMAN, LARP4, TALDO1, WDR4, CUL4A, CMIP, VKORC1L1, SERGEF, PDCD10, EXOC2, SNX9, ZZZ3, ADAM15, PNPT1, CDKL1, CHST11, GPATCH8, PIEZO1, ZNF106, DNAJC1, TRIT1, PPP2R5E, GPR107,
FANCA, CELF1, CPSF6, ABCA3, UPF2, MACROD1, CTCFL, SAPCD2, TBC1D22B, NAPG, LUZP1, SOX6, NUP155, MYBL2, KIAA0232, ZFYVE9, SUCLG2, SPTA1, PDXDC1, BTAF1, KCNQ5, WRN, POLDIP3, MND1, PIK3C2A,
ANAPC1, PRP4K, ZNF800, JADE1, CUX1, ADGRB3, SLC44A5, KIF21A, PPM1F, SLIRP, GBE1, KAZN, CHD1, ABL1, NPLOC4, SMCHD1, MAML2, TERF2, CCND3, TWSG1, PIP4K2A, PCMT1, ZFYVE16, SNRPB, WAPL,
KIFAP3, UBE2L3, AHCYL2, TUBGCP4, CDC45, TCERG1, RLF, NDUFAF6, UBN2, ZYG11A, ITPR1, CNTN5, NUP35, HNRNPC, FNDC3B, WWC2, EIF2AK3, BRWD3, RNF111, SORCS1, RAP1B, SGMS1, SNX24, SLC38A2, POLK,
ELAPOR2, SCFD2, TTC28, ZC3H18, RAPGEF2, PIGL, ERBIN, CIZ1, KMT2C, STAU1, CCNT2, RPS6KA3, HERC4, ADGRE2, MORF4L1, UNK, GALNT15, ASAP1, TMEM248, NFKB1, CAMTA1, XIAP, USP9X, GALK2, CABIN1,
MTHFD1L, UBXN2A, TSEN2, CAPN7, XPC, BCLAF1, CDC27, CMC2, LATS1, TNRC6A, DYNC1H1, PHF21A, RAB2A, MYO19, AK1, STX7, EMSY, SPATS2L, WDFY2, ANKLE2, ANKRD11, UIMC1, NFATC2IP, MYO16, MTHFD1,
R3HDM1, BAHD1, KIAA1958, AFF1, DNAJC6, GNAQ, ATP11A, GSE1, HNRNPR, BMPR1A, ATG5, PIK3CB, PACSIN2, RAP1A, GABRE, SNX6, AGPAT3, CDYL, RBL1, CDH12, PDS5A, THOC2, PHF14, GRAMD4, CEP85,
RBM6, GALNT5, RC3H2, DNMT1, PROC, MIB1, GMPS, KHDRBS1, SBNO1, NBAS, CRKL, XPO5, ASH1L, VPS36, DMXL2, TNIK, CCNY, INTS7, CNOT10, RBM15, DHX9, TENT4A, NR3C1, CEP350, ARB2A,
RORA, WSB1, ATP1B3, USP3, PRAME, WT1, ABI2, DENND1A, CRADD, USP33, DIAPH3, LRSAM1, WDR26, VWA8, PARD3B, RBM28, LMTK2, ZNF292, KATNAL1, PPP2R2A, SPAG9, EPC1, CAPRIN1, EHBP1, POM121,
FYCO1, BPTF, LMNB1, RABGAP1L, TTC17, MECP2, BRIP1, KPNA6, PACS1, GIT2, DNPEP, GON4L, REPS1, NCAPG2, GALNT10, SPATS2, RAB10, PFKFB4, HAUS2, NR6A1, CAB39, KPNB1, PSMD5, NCOA1, RINT1,
TMEM131L, IL12RB2, SMC5, GPHN, ATP6V0A1, CPSF4, USP42, NUDT9, ELP2, GABRA3, NVL, AK6, UBE3D, IGSF1, MAP4K3, RFX7, CCAR1, CEP57, ANKRD17, BDP1, NEMF, CDKAL1, GOLGA4, TMEM120B, PCNX4,
ZFR, DDX1, EXOC4, MARCHF8, SSH2, ZC3H7B, LYL1, NUP54, SETD1A, HECTD4, ANK3, MKLN1, PPIG, OSBPL9, KIF2A, PPP1R12A, MAP2K1, GSPT1, SMARCC1, MAP4, SLC6A6, YWHAQ, KYAT1, CHAF1A, CPSF3,
WNT5B, ZNHIT6, POU2F1, FBXL4, MICU1, TRIM5, NCAPD3, MAP2K5, ZYG11B, NCK1, IARS1, HDGF, CNKSR3, ATXN2, SCAF4, CLCN5, WASHC5, AKAP1, MED27, CHCHD3, TBC1D5, CTNNA1, PHF3, CEP128, NIPBL,
LIMK2, GALNT1, PUM3, ORAI2, MEF2C, RAB27A, VARS1, DAZAP2, TMEM192, PLD3, PPP3CC, KIF13B, STK38, NETO2, ATL2, ARHGAP6, TRPS1, PPP6R3, CMSS1, ZBTB44, MED13, TPX2, UBE2I, AP1S2, OXSR1,
NALF1, CENPP, CDIN1, AFG2A, GULP1, LRBA, GPHRA, STX12, TET1, DNAH14, VPS13C, PDSS2, KLHDC10, EIF4G3, TUBGCP5, VPS13D, PDE8A, PIP5K1A, ITCH, NUP210, EIF3H, TANGO6, SNX25, ANK1, DNAAF9,
DDX6, IP6K2, STXBP5, NDUFS1, YWHAG, CEP85L, FOXN2, PSMA1, VPS13A, ZMYM4, DIP2A, ZNF521, NUCKS1, ZFAND6, DCAF6, SINHCAF, NOP58, DCP2, MLXIP, YIPF5, PHACTR4, ARIH1, PDE7A

Down-regulated or lower (499):
TGOLN2, METTL15, TRAPPC8, ABHD2, USO1, DNM1, BCAS3, RIC8B, HDLBP, RARS1, TMPO, APOE, NCOA7, ASL, CREBBP, LRP12, NAP1L1, HMGCR, NUP205, LRRC41, TRIM24, SASH1, COMMD10, CALU, GGNBP2,
TAF1D, EIF3I, RPS20, SLC39A11, MTM1, HSP90B1, FLNA, SLC7A5, CEP104, VCL, ANAPC16, ABCC5, MYO3B, KMT2A, CHD4, ORC3, TFR2, NPRL3, PSME3IP1, NPAT, SEC11A, RPS23, ACACA, MRPL13, UBE2D2,
ATP5F1B, RTN3, RAD51B, RHBDD2, ARL8B, SLC38A1, STIP1, EEF1D, CDK6, SRRM2, HNRNPA3, ACOX1, NCOA2, TANK, CASS4, INSIG1, TIMP1, MAP3K3, GOLGB1, LMNA, ACYP2, NFE2L1, ANO10, TRIM44, BRD8,
LOC112694756, CCDC57, P2RX1, CHMP1A, TMC6, LMAN2L, CD46, YDJC, HBE1, RPL22, PIK3CA, TES, P4HA1, DCTN5, TANC2, HSP90AB1, DGCR2, FLT1, VHL, APTX, UBL4A, SMC1A, ZKSCAN1, PRR14L, HSPA5,
NEBL, UTP20, RPS29, ATP5F1C, TBCA, NCOR2, ATAD2, COPE, RPS18, TOP1, ARL6IP6, ZCCHC8, TYW1, MINDY2, LRRC8B, CEP57L1, PCNT, SERF2, MARK3, RPUSD3, MYDGF, RAB11FIP1, KRT18, TPST2, PRPF40A,
CALR, FARS2, UBB, CLASP2, SEH1L, BCL7C, RPL37A, LDAH, NCOA3, SSR3, NDUFB9, MKI67, VIRMA, SEMA4B, WDPCP, SLC25A1, RPN2, ABCE1, RPL11, TMEM242, SCAI, MACF1, DIAPH1, WASF2, RPLP2,
KAT2B, RPL19, SIPA1L1, KMT5B, HEPH, PABPC1, DNAJC16, GGA2, MITF, TRIM33, RPS16, MSMO1, CSE1L, ACTR3, RUFY2, GSK3B, MARCHF3, GLO1, MYO18A, LAMP2, BSG, PRKCSH, MTOR, JMJD1C, COX8A,
FBXL20, MACO1, VIM, PLCL1, RAD23B, RPL30, ST6GAL1, VAC14, CARS1, RPL28, PPARD, RPL15, ZNF609, ATP6V0A2, ACTR2, RUVBL2, TASOR2, SLC25A37, SELENOF, DCAF7, SSBP3, FANCI, MYCBP2, ST3GAL3, MTCL2,
ENO1, RNF138, DNAJC7, FAF2, CDK13, DLK1, CLASRP, MACC1, B2M, TOR1AIP2, STMP1, COXFA4, IGF2BP2, CCT2, SRPK2, SMC6, ATP5MF, NLK, SAMSN1, RPS21, CERS6, ATP2A3, RPL32, SSR1, DIS3L2,
XPOT, ADGRE5, LSG1, RPL35, G3BP1, APPBP2, WDR70, TRIM56, STXBP4, HSPA8, CENPF, TFDP2, MESD, YWHAE, LCLAT1, CADM2, TUBB, CDCP1, FDPS, TGFB1, CCDC47, GSTP1, TMBIM6, RACK1, ZNF654,
RRP36, FAM178B, OGA, SERP1, SDCCAG8, HBG1, MEGF8, NF1, MTHFR, MBOAT7, PARK7, ST7L, VCP, CCDC137, SLC38A10, EVI5, TRIR, CFAP20DC, CENPE, LBR, ENSA, LASP1, SLC30A5, HNRNPM, HEATR1,
SLC7A11, TRUB2, NRIP1, GK5, RPS8, IMMT, PPIL2, NUFIP2, DENND4C, RHAG, CANX, ANLN, IMMP2L, FRS2, RPL23A, EIF5AL1, ABCC4, DDIT4, VMP1, GCLM, CTSD, FER, CYB561, THADA, BCAP29,
ACO2, XRCC5, NEDD4L, NMU, PTPRB, POMP, KDM2A, ACTN4, PPP1R9B, WAC, SLC6A8, DHCR7, ZNF638, KRT8, TMEM87A, CDCA2, HBZ, FANCD2, RPL29, TMEM135, HSP90AA1, ELOVL6, KIF14, CA8, ATP6V0B,
NT5DC1, H2AC6, KRIT1, MCU, UQCRH, MBNL2, SFTPA2, TUBA1B, GGT7, KCTD11, KRT19, SLC25A21, ST3GAL2, SARAF, RANBP10, TPR, EFCAB14, CCT4, BMAL2, BRD10, ASPM, EIF5B, FBXO42, RAB1A, PRDX5,
WWOX, EIF4G2, TTC7B, GTF3C2, CHD9, MAP4K4, RPLP1, RHEB, SEC14L1, HBG2, PCM1, CDC50A, CMBL, VPS13B, CLIC1, NLRP1, NFATC3, CHD7, BRCA1, USP32, TOP2A, ACBD6, IQGAP1, AGAP1, PPIB,
COPA, RAD9A, STRN3, SCD, GAPDH, ESYT1, YME1L1, EEF2K, LAPTM5, UBE2K, DDI2, RCSD1, PRKCB, STAT5B, RMND5B, R3HDM2, NCAPD2, RPS12, CHML, AP2M1, CRPPA, RPL13A, UTRN, EPRS1, ERO1A,
ANP32B, RPL35A, MICAL3, LTBP1, HNRNPU, TAF1, TMEM116, TNRC6B, PPM1B, GPC5, ASAH1, BRAF, CD63, GAPVD1, EIF4G1, UBE3A, RPL8, MUSK, PGRMC2, SEC61A1, SPG11, FDFT1, MAP1B, TIMELESS, TOP3A,
SQLE, SLC20A1, USP15, SCN9A, TRAK1, TPI1, HM13, NUDC, CLCN7, FHIT, NAV1, PHC3, ZNF496, MTF2, PA2G4, ENOX2, DPM1, RPS5, POLR3E, SPATA17, EEF2, INTS6, RHOA, COPB1, MFGE8,
BCOR, ATF5, RHD, YEATS2, RPS14, RPS19, DHRS7B, TAC4, QRICH1, TNPO3, NIBAN1, HADHA, MED15, RBPJ, SLC35F2, RPS11, ZFAND3, KIAA0319L, TRAPPC9, ANXA2, SETD5, CEP152, MAZ, TMEM245, HMGA1,
RPS6, KDM4C, BCAT1, DST, RPL5, RPS3, MGAT5, OGDH, SRGN, NDUFS4, CORO2A, RPL18, DLGAP4, MYADM, TMCC1, TAGLN2, PFKP, RASA2, GALNT2, ZMYND8, LARS2, SREBF2, LDHA, UBR5
